Set: CRCGN014_HEPG2_3H:D03
Species: Homo sapiens
Database: Harmonizome dataset Carcinogenome Chemical Perturbation Carcinogenicity Signatures
Description: 3-chloro-4-(dichloromethyl)-5-hydroxy-2(5h)-furanone 41.0 um perturbation at 3 h in HEPG2 (Carcinogenome)
Set type: small molecule perturbation
Association: gene-small molecule perturbation associations by differential expression of gene following small molecule perturbation
Measurement: gene expression by L1000 assay

Increased expression (95):
- UBQLN2 (ubiquilin 2)
- E2F2 (E2F transcription factor 2)
- CEBPD (CCAAT enhancer binding protein delta)
- HSPA1A (heat shock protein family A (Hsp70) member 1A)
- ATP11B (ATPase phospholipid transporting 11B (putative))
- SMIM40 (small integral membrane protein 40)
- ST3GAL5 (ST3 beta-galactoside alpha-2,3-sialyltransferase 5)
- TIMM22 (translocase of inner mitochondrial membrane 22)
- RPP38 (ribonuclease P/MRP subunit p38)
- IGFBP3 (insulin like growth factor binding protein 3)
- NUDT9 (nudix hydrolase 9)
- IKBKE (inhibitor of nuclear factor kappa B kinase subunit epsilon)
- UBE2L6 (ubiquitin conjugating enzyme E2 L6)
- PLP2 (proteolipid protein 2)
- TIMP2 (TIMP metallopeptidase inhibitor 2)
- NPDC1 (neural proliferation, differentiation and control 1)
- HYOU1 (hypoxia up-regulated 1)
- CYCS (cytochrome c, somatic)
- PTPRK (protein tyrosine phosphatase receptor type K)
- CPSF4 (cleavage and polyadenylation specific factor 4)
- ALAS1 (5'-aminolevulinate synthase 1)
- NVL (nuclear VCP like)
- CTSD (cathepsin D)
- CEBPZ (CCAAT enhancer binding protein zeta)
- PPP1R13B (protein phosphatase 1 regulatory subunit 13B)
- HSF1 (heat shock transcription factor 1)
- LPAR2 (lysophosphatidic acid receptor 2)
- IL1B (interleukin 1 beta)
- ABHD4 (abhydrolase domain containing 4, N-acyl phospholipase B)
- SNX7 (sorting nexin 7)
- SLC27A3 (solute carrier family 27 member 3)
- CIAO3 (cytosolic iron-sulfur assembly component 3)
- PRKX (protein kinase cAMP-dependent X-linked catalytic subunit)
- KIFBP (kinesin family binding protein)
- CORO1A (coronin 1A)
- GSTZ1 (glutathione S-transferase zeta 1)
- FUT1 (fucosyltransferase 1 (H blood group))
- MEST (mesoderm specific transcript)
- RAI14 (retinoic acid induced 14)
- TESK1 (testis associated actin remodelling kinase 1)
- MAP7 (microtubule associated protein 7)
- TP53 (tumor protein p53)
- HEBP1 (heme binding protein 1)
- HTRA1 (HtrA serine peptidase 1)
- LMX1B (LIM homeobox transcription factor 1 beta)
- DFFA (DNA fragmentation factor subunit alpha)
- XPO7 (exportin 7)
- PLA2G4A (phospholipase A2 group IVA)
- CRABP1 (cellular retinoic acid binding protein 1)
- FZD1 (frizzled class receptor 1)
- RAB21 (RAB21, member RAS oncogene family)
- SYT13 (synaptotagmin 13)
- TRAPPC6A (trafficking protein particle complex subunit 6A)
- RPS6KA6 (ribosomal protein S6 kinase A6)
- WDR46 (WD repeat domain 46)
- CSNK1E (casein kinase 1 epsilon)
- DNMT3A (DNA methyltransferase 3 alpha)
- GHR (growth hormone receptor)
- HSPA1B (heat shock protein family A (Hsp70) member 1B)
- SHB (SH2 domain containing adaptor protein B)
- GRIN2A (glutamate ionotropic receptor NMDA type subunit 2A)
- BARX1 (BARX homeobox 1)
- LIN28A (lin-28 RNA binding posttranscriptional regulator A)
- DIPK1A (divergent protein kinase domain 1A)
- KCNA1 (potassium voltage-gated channel subfamily A member 1)
- ZFP36 (ZFP36 zinc finger CCCH-type)
- CCNA1 (cyclin A1)
- TREH (trehalase)
- MMP15 (matrix metallopeptidase 15)
- SLC27A6 (solute carrier family 27 member 6)
- PTK2B (protein tyrosine kinase 2 beta)
- NOTCH1 (notch receptor 1)
- RAB43 (RAB43, member RAS oncogene family)
- ZIC3 (Zic family zinc finger 3)
- WBP2 (WW domain binding protein 2)
- CNOT3 (CCR4-NOT transcription complex subunit 3)
- FKBP8 (FKBP prolyl isomerase 8)
- VPS54 (VPS54 subunit of GARP complex)
- GLT8D2 (glycosyltransferase 8 domain containing 2)
- ITGA8 (integrin subunit alpha 8)
- PLA2G2F (phospholipase A2 group IIF)
- CACNA1H (calcium voltage-gated channel subunit alpha1 H)
- GUCY1A2 (guanylate cyclase 1 soluble subunit alpha 2)
- SHC1 (SHC adaptor protein 1)
- NALF2 (NALCN channel auxiliary factor 2)
- SHC2 (SHC adaptor protein 2)
- CAMK1D (calcium/calmodulin dependent protein kinase ID)
- SHOX (SHOX homeobox)
- TERT (telomerase reverse transcriptase)
- EFS (embryonal Fyn-associated substrate)
- NEU2 (neuraminidase 2)
- ETS1 (ETS proto-oncogene 1, transcription factor)
- KMT2D (lysine methyltransferase 2D)
- PMP22 (peripheral myelin protein 22)
- ECH1 (enoyl-CoA hydratase 1)

Decreased expression (60):
- NCK1 (NCK adaptor protein 1)
- GRWD1 (glutamate rich WD repeat containing 1)
- DCK (deoxycytidine kinase)
- FASTKD5 (FASTK mitochondrial RNA regulator 5)
- LDHD (lactate dehydrogenase D)
- PCNA (proliferating cell nuclear antigen)
- MRPS16 (mitochondrial ribosomal protein S16)
- NFKBIA (NFKB inhibitor alpha)
- EIF5 (eukaryotic translation initiation factor 5)
- ST6GALNAC2 (ST6 N-acetylgalactosaminide alpha-2,6-sialyltransferase 2)
- SPAG4 (sperm associated antigen 4)
- CDK6 (cyclin dependent kinase 6)
- CDC25B (cell division cycle 25B)
- ZNF586 (zinc finger protein 586)
- GTF2A2 (general transcription factor IIA subunit 2)
- SLC35F2 (solute carrier family 35 member F2)
- PRPF4 (pre-mRNA splicing tri-snRNP complex factor PRPF4)
- NNT (nicotinamide nucleotide transhydrogenase)
- ANKRD10 (ankyrin repeat domain 10)
- MYC (MYC proto-oncogene, bHLH transcription factor)
- LPGAT1 (lysophosphatidylglycerol acyltransferase 1)
- CCNB2 (cyclin B2)
- PPP2R3C (protein phosphatase 2 regulatory subunit B''gamma)
- GOLT1B (golgi transport 1B)
- CASC3 (CASC3 exon junction complex subunit)
- ENOPH1 (enolase-phosphatase 1)
- LBR (lamin B receptor)
- MAP4K4 (mitogen-activated protein kinase kinase kinase kinase 4)
- CASP3 (caspase 3)
- EAPP (E2F associated phosphoprotein)
- RHEB (Ras homolog, mTORC1 binding)
- NRIP1 (nuclear receptor interacting protein 1)
- MAT2A (methionine adenosyltransferase 2A)
- ACOT9 (acyl-CoA thioesterase 9)
- TXNRD1 (thioredoxin reductase 1)
- TRIB3 (tribbles pseudokinase 3)
- WDR7 (WD repeat domain 7)
- THAP12 (THAP domain containing 12)
- STK25 (serine/threonine kinase 25)
- FZD7 (frizzled class receptor 7)
- RFC2 (replication factor C subunit 2)
- ASAH1 (N-acylsphingosine amidohydrolase 1)
- PECR (peroxisomal trans-2-enoyl-CoA reductase)
- TIMM9 (translocase of inner mitochondrial membrane 9)
- RGS2 (regulator of G protein signaling 2)
- CHUK (component of inhibitor of nuclear factor kappa B kinase complex)
- MED28 (mediator complex subunit 28)
- ADI1 (acireductone dioxygenase 1)
- ADO (2-aminoethanethiol dioxygenase)
- SACS (sacsin molecular chaperone)
- VAPA (VAMP associated protein A)
- TLE1 (TLE family member 1, transcriptional corepressor)
- GTPBP8 (GTP binding protein 8)
- ADAM10 (ADAM metallopeptidase domain 10)
- RSRC1 (arginine and serine rich coiled-coil 1)
- NISCH (nischarin)
- CCNA2 (cyclin A2)
- SMIM10L1 (small integral membrane protein 10 like 1)
- CARMIL1 (capping protein regulator and myosin 1 linker 1)
- TMED10 (transmembrane p24 trafficking protein 10)
